LHX1_KO_GDS2748_298_mouse_embryonic renal vesicles
Mus musculus (genes given as human orthologs), Harmonizome dataset GEO Signatures of Differentially Expressed Genes for Gene Perturbations

Study: GDS2748
Link: http://www.ncbi.nlm.nih.gov/geo/query/acc.cgi?acc=GDS2748
Set type: gene perturbation
Association: gene-gene associations by differential expression of gene A following perturbation of gene B
Measurement: gene expression by microarray

Increased expression (254):
AADAT, AASS, ABCB8, ABHD11, ABHD3, ACLY, ACP3, ADAM20, AFG2B, AKT3, ALOX15, ANKRD42, APOA1, APOBEC1, ARG1, ARHGAP23, ARHGEF1, ARSG, B3GNT4, B3GNT8, B9D1, BEND7, BHLHA9, BHMT2, BLNK,
BLTP3A, BMF, BPIFC, BPNT1, C1QB, C1S, CACNA2D3, CACNB4, CALB2, CAP2, CARNS1, CASP6, CCDC18, CCDC71L, CCL13, CCL3L3, CD2, CD300C, CDA, CEP63, CHRDL2, CHST14, CKLF, CLEC12B, CMSS1,
CNKSR1, CNPY1, CNR2, COL24A1, CPM, CRISPLD1, CRYGN, CRYGS, CTSW, CYP11B1, DAND5, DCAF11, DDX43, DMGDH, DMRTA2, DNASE1L1, DUSP28, EIF1AX, EN2, EPHB6, ETAA1, EXOSC9, FAH, FAM120A, FAM162B,
FAM217B, FAM47A, FBXL16, FBXO2, FFAR4, FHIP1A, FIGLA, FNDC5, FRAT2, G6PC2, GALNT14, GAN, GATM, GBGT1, GMEB1, GPR176, GPR65, GPX6, GRAMD1A, GRM1, GTF2A1, HDHD3, HOXA1, HOXC4, HRH4,
IFIH1, IFNB1, IGFBP1, IGSF21, IKZF5, IL15, IRF4, IRX4, ISL1, KANK4, KCNQ2, KISS1R, KLHL10, KRT15, LIPT2, LMCD1, LMNB1, LOXL2, LOXL4, LRFN1, LRRC20, LRRC42, LY86, MAP1LC3A, MAP3K12,
MAP3K8, MAPKAPK3, MARS2, MEOX1, METTL4, MFAP4, MFSD6L, MIDEAS, MIDN, MORC1, MPEG1, MR1, MRPL2, MRPS16, MUC5AC, MYO16, N4BP1, NAP1L3, NARS1, NFXL1, NKAPL, NOXRED1, NR0B1, NRSN2, NSFL1C,
NTRK3, ODAM, P2RY10, P4HB, PABIR2, PAH, PAIP1, PAQR9, PCDHB12, PCDHB5, PCGF1, PDCD7, PDK2, PGS1, PHACTR3, PHF10, PHLDB1, PIK3C2G, PITRM1, PKN3, PLCXD2, PLIN4, PM20D1, PMPCB, PNLDC1,
PPFIA1, PRIMA1, PRKAR2A, PRMT2, PSMC4, PSMD11, R3HDM1, RASL10A, RCC2, REC8, RENBP, RGL2, RIGI, RIT1, RNF14, RNF151, RPAP1, RPS12, RPS8, SENP5, SET, SIRAL1, SIX1, SLC22A2, SLC26A1,
SLC26A7, SLC34A3, SLC41A2, SLC6A4, SMAGP, SMYD2, SPIRE2, SPSB4, SRSF1, SYT12, TAB3, TBC1D10C, TBX22, TCEAL9, TEC, TESK2, TEX15, TGFBR1, TLR1, TMEM121B, TMEM17, TMEM170A, TMEM44, TMEM59, TMEM63A,
TMPRSS3, TNNT3, TOMM70, TPST2, TRIM13, TSC22D1, TSGA13, TSHZ3, TTC23, TTLL7, UBL3, UIMC1, USP26, VSIG4, VWCE, WDR46, WDTC1, XPA, YAP1, ZBTB8B, ZFAND4, ZGLP1, ZHX3, ZNF277, ZNF281,
ZNF551, ZNF558, ZUP1, ZZZ3

Decreased expression (214):
ABCC9, ABTB2, ACACA, ACTL7B, ACTR8, ADGRG3, AFAP1L1, AFG3L2, AHSG, AKAP7, ALDH6A1, ALG9, AMN, ARHGEF16, ASIP, ATP8B3, BAIAP3, BCL7B, BHLHE22, BMP1, CADPS2, CALB1, CAMK2D, CBL, CBLN4,
CBR3, CBR4, CCDC106, CCDC175, CCN3, CDCA3, CDK18, CDRT4, CEP135, CHRM1, CIRSR, CLDN5, CLDN8, CMA1, CNTD1, CNTN6, COBL, COL23A1, CPTP, CRH, CRYBG1, CSDE1, CTHRC1, CYP26A1, DDX54,
DFFB, DKK1, DLEU7, DLX4, DOCK10, DOCK11, DOP1A, DPH1, EMX2, F2RL1, FAM167A, FAM216B, FEN1, FHIT, FPR1, FRAS1, GC, GFPT1, GFRA4, GGT1, GLRA4, GNAQ, GRPEL1, GTF2I, H2AZ1,
H2BC11, HEG1, HIRIP3, HLA-E, HPRT1, HS3ST3A1, IAH1, ICAM2, ICOS, IMP4, INPP5D, IRAK1BP1, KCNK10, KCTD4, KIAA0040, KIF26A, KPNB1, LEAP2, LHX1, LIN28B, LMO2, LONP2, LRATD2, LRRIQ4, MAL,
MEI4, MEOX2, MMP1, MOXD1, MPHOSPH9, MPP2, MYO5B, MYZAP, NDUFV1, NKX3-2, NPPC, NTMT2, NTN5, NUP43, NXNL2, P2RX2, P3H2, PA2G4, PAQR4, PCDH15, PCDHA12, PCM1, PDE8B, PDGFRA, PGM3,
PGM5, PIANP, PIK3CD, PKHD1, PLCD1, PLIN3, PLPP4, PLRG1, PNRC1, POLR2G, POPDC2, PPM1B, PRDX4, PRKAG2, RAB20, RAB28, RANBP3, RASGRP3, RGS13, RNF152, RNPEPL1, ROS1, RPL22, RPL27A, RPL38,
RPL7, RPS16, RXRG, RYR1, RYR2, S100A14, S1PR2, SCAMP5, SELENOP, SERTAD4, SGO1, SGPP2, SH3GL3, SHC2, SIM1, SLC10A1, SLC16A6, SLC30A7, SLC38A4, SLC44A3, SLC47A1, SLC6A20, SLC9D1, SNCB, SNX1,
SPACA4, SPINK5, SPRY3, STAM2, STYX, TAF5, TBCA, TCF23, TFAP2B, TFAP2C, TFAP4, TMED3, TMED6, TMED9, TMEM106B, TMEM114, TMEM126A, TOB1, TRUB1, TSPAN6, UBALD1, UHRF1, UPK3BL1, UPP1, USP48,
UTP14A, VGLL3, VSTM5, WDR33, WDR62, WNT10A, YBX3, YTHDF1, ZBTB11, ZBTB24, ZNF146, ZNF667, ZNF821, ZP2
